BB-39-YQ35_1uM
Homo sapiens, Harmonizome dataset NIBR DRUG-seq U2OS MoA Box Gene Expression Profiles

Dose=1uM, Apraclonidine, alpha2-Adrenoceptor Agonists targeting ADRA1A, ADRA2A (Novartis, 2216)

Link: https://pubchem.ncbi.nlm.nih.gov/compound/2216
Set type: drug perturbation
Association: gene-drug perturbation associations by differential expression of gene following drug perturbation
Measurement: gene expression by RNA-seq

Increased expression (1):
MYL6
